Gene list: nSR100/Srrm4 Cortex Knockout GSE65818
Species: Mus musculus
Database: Enrichr library RNA-Seq Disease Gene and Drug Signatures from GEO
Study: GSE65818
Set type: genes differentially expressed between conditions of a GEO RNA-seq study
Resource: http://www.ncbi.nlm.nih.gov/geo/

Up-regulated or higher (498):
Gm3883 Wnk2 Uba1 Apoe Fus Eef2 Ube2ql1 Hspa8 Scrt2 Mical3 Rps21 Nudt3 Islr2 Plxnb2 Tpt1 Neo1 Mtss1 Gm10243 Ankrd11 Pcna-ps2 Usp22 Ep400 Ddr1 Entpd4 Ilf3
Dbn1 mt-Nd5 Rps13 Pla2g4e Prrc2b Setbp1 Rpl14-ps1 Rps15 Tnrc6c Amotl2 Sars1 Dpysl3 Akap9 Sf3a1 Tubb2b Fubp1 Hdac5 Numa1 Arrdc3 Ptprs Ncor2 Ptpro Pde10a Tbc1d16 Cadm4
Zfp462 Tet3 Pcbp2 Runx1t1 Rps12-ps3 Bcl9l Celsr2 Rpl13a Syt11 Kmt2c Map4k4 Ep300 Rere Calr Crmp1 Chd3 Pcdhgc3 Camk2b Nono Trio Rps11 Fam168b Bicra Dync1h1 Rps2
Nsg1 Fam168a Map4 Rpl8 Atn1 Igsf3 Mtcl2 Gramd1a Enc1 Pabpc1 Add1 Actg1 Sdc3 Eef1a1 Bcl11a Ppp2r1a Ubr4 Srgap2 Entpd4b Dlgap4 Src Gcn1 Celsr3 Mprip Dynll2
Sf3b2 Arid1b Add2 Arid1a Gnai2 Zic1 Txnrd1 Peg3 Snrnp200 Eif2s3x Mtss2 Sbk1 Nuak1 Zfp608 Csrnp3 Tenm3 Kmt2a Epha3 Ctnnd1 Ctnnb1 Ufd1 Arnt2 Eif3a Ctsb Eif3h
Zbtb12 Dnajc5 Map7d1 Mtcl3 Dpysl5 Mta1 Prrc2c Ttc28 Clstn2 H13 Ncan 5830417I10Rik Jpt1 Dapk1 Clasp2 mt-Atp6 Fam234b Plxna2 Sort1 Hnrnpa0 Dlx1 Reln Kdm4b Vim Kdm6b
Astn1 Draxin Abr Ubc Ppp1r9b D630045J12Rik Foxp1 Eif3f Ftl1 Gm26992 mt-Nd3 Dcx Kdm4a Smarcc2 Gpm6b Tacc2 Scg5 Ldhb Tiam2 Ina Kif26b Adgrg1 Rpl15-ps2 Aplp1 Phactr1
Fat4 Rps24 Rgma Ssbp3 Cd47 Tenm4 Aff3 Ide Kif1b Rplp1 Gm9843 Gucy1a1 Sez6l2 Daam1 Scube1 Gramd1b Supt5 Zeb2 Cmip Rps10 Birc6 Smarca2 Ptprf Satb2 Ntn1
Trim32 Prr36 Rps23-ps1 Rpl35a-ps2 Rpl35a-ps3 Rpl35a-ps6 Rpl35a-ps4 Pbx3 Rps4x mt-Co1 Sorl1 Jun Kdm5b Gas7 Rpl4 L1cam Zfp609 Hbb-bs Col11a1 Ptms Rpl28-ps1 Trim67 Lrp1 Samd8 Uba52rt Rps6 Rpsa Ptn
Fkbp8 Rgs8 D430019H16Rik Hnrnpm Kmt2e Trak1 Jund Pkm Meis2 Gse1 Triobp Lratd1 Macroh2a1 Srebf2 Serf2 Midn Ptma Foxp4 Ddx5 Rpl28 Frmd4a Wdfy3 Plppr3 Robo2 Nsg2
Prdx2 Gm3411 Pbx1 Nedd4l Clec16a Tmem229b Tmem132a Mkrn1 Rps28 Gpc2 Rpl10-ps3 Samd14 Rpl3-ps1 mt-Nd2 Myo18a U2af2 Igf1r Clasp1 Mapk8ip3 Sox11 Rnf187 Efnb2 Kif21a Ddb1 Hp1bp3
Nrxn3 Syne2 Bcr Rpl7a Slc6a1 Ubap2 Atp2a2 Dctn1 Adar Kif26a Zmiz1 Nnat Bcl9 Elavl3 Gtf2i Kcnq2 Tnrc6b Ctnnd2 Rpl36 Ttyh3 Tshz3 Ahi1 Rps26 Oga Epha4
Apc2 Agap1 Atp5f1b Nyap1 Nell2 Mn1 Slc38a1 Kidins220 Lmnb1 Rpl18a Plxna1 Hectd4 Gnb2 Noct Rpl37 Dpf1 Robo1 Eif4b Shtn1 Zmiz2 Dchs1 Mgat5b Bach2 Gria2 Bnip2
Herc1 Sox4 Gm7536 Bloc1s6 Chd4 Akr1a1 Tcf4 Kif21b Ssbp2 Gm10600 Cdh2 Igfbpl1 Arhgap35 Rpl19 Tenm2 Ints1 Sptbn2 Mllt6 Trp53i11 Rps5 Sf3b3 Nedd4 Hnrnpa1 Supt6 St8sia2
Nrep Psap Hsp90ab1 Ntrk2 Rpl18 Gm13394 Agap2 Hba-a2 Pnma8b Rps19 Brsk1 Tanc2 Tmem254 Mgat5 Nrp1 Plxna4 Cnot1 Zfp106 Neurod2 Sh2d3c Rplp2 Eno1 Ncor1 Dennd5a Lrp3
Gm15500 Spen Ark2c Cntn2 Micu2 Glg1 Dusp8 Csnk1e Cnn3 Fat3 Ube4b Rpl11 Fbxo7 Kdm5c Rps14 Rps7-ps3 Rpl22 Dlg4 Inpp4a Pcbp4 D430041D05Rik Kif1a Zbtb20 Atp9a Rpl15-ps6
Rtl6 Prrc2a Rbfox2 Stmn4 Ckb App Tkt Atp5f1a Lrch3 Aff4 Sh3bp5 Rcc2 Actb Fscn1 Thra Kif5c Ptprt Rpl23a Ptov1 Foxg1 Bcl11b Nisch Clstn1 Auts2 Fth1
Nfib Tle5 Zc3h7b Hbb-bt Rack1 mt-Co2 Ddx39b Hba-a1 Ccni Hcfc1 Atf7ip Nrp2 Gm29216 Ubap2l Dhx9 Tcf12 Rpl6 Arhgef2 Gtf3c1 Myh10 Dtx1 Mdga1 Dst Rrp1 Tnrc18
Trp53bp1 Gm7336 Pdia3 Ncam1 Bag6 Huwe1 Snd1 Tle3 Nlgn2 Gm5641 Ap2b1 Phf21a Mycbp2 Rpl29 Ncdn Rps8 Cyfip2 Trim28 Rplp0 Macf1 Smarca4 Ephb1 Clip2 Anp32a
Mpped1 Zc3h4 Celf3 Vcan Rps16-ps2 Ehmt1 Prpf8 Cdk5r1 Wiz Ago1 Megf8 Arhgap33 Nfasc Ubb Prnp Cdh4 Ephb2 Fn1 Rpl13 Dclk2 Tnks

Down-regulated or lower (495):
Sh3bgrl, Eid1, Stard9, Prkce, Dhcr24, Arf6, Tagln3, Cdkn1c, Prkar2b, Ppp3cb, Matr3, Gabra5, Ywhab, Rac1, Maged2, Dpysl2, Fdps, Caln1, Rbm3, Necab1, Pcdhga8, Scn2a, Tusc3, Cspp1, Cdv3,
Vbp1, Cep170, Fam177a, Eif5, Flna, Gm8281, Hnrnpa3, Akt3, Fkbp3, Cdc42, GM21967, Krit1, Clip3, Pdhb, Msmo1, Sms, Srsf11, Sh3glb1, Armcx1, Pgk1, Stmn1, Cnksr2, Ppp2ca, Srp54a, Pcna,
Ywhah, Kpna2, 5031439G07Rik, Ip6k2, Rpl15-ps3, Rab6a, Ptk2b, Etnk1, Snn, Gm12671, Cfl2, Ivns1abp, Cldn34c1, Cyrib, Myl12b, Taok1, Sybu, Tial1, Camk2n1, Pfn2, Lrrc8b, Usp34, AC152063, Zfp57, Hnrnpll,
6820431F20Rik, Dnm1l, Acaca, Rnf11, Id2, Gm28438, Dstn, Ids, Eif3j1, Osbpl1a, Cadm1, Magi1, Atp6v1d, Nptn, Ccdc88a, Tmod2, Nts, Cdc27, Zmym3, Pdha1, Erc2, Hnrnph1, Ttc3, Rps7, Nop56,
Luc7l3, Gap43, Selenot, Synj1, Bbip1, Purb, Tubb2a, Npepps, Ube2g1, Prkacb, Lcorl, Tuba1b, Pabpn1, Picalm, Exoc5, Bmi1, Rnf14, Ppia, Nova2, Thoc2, mt-Co3, Gabrg2, Arl8b, Fdft1, Rpl9,
Acsl3, Lin7c, Pxdn, Ube2d3, Rab2a, Neurod6, Plcb1, Nwd2, Cadps, Nopchap1, Pja2, Sf3b1, Tomm70a, Pank3, Phf14, Srsf6, Gm10123, Arglu1, Tmsb4x, Rpl22l1, Scoc, Atf4, Diras2, Gmfb, Eif4a2,
Lars2, Pfkp, Adgrl2, Gm3636, Hmgcs1, Orc4, Abi2, Prpf39, Dhx15, Nrxn2, Wsb2, mt-Nd4l, Aco2, Ppp3r1, Dner, Rtn3, Cdc50a, Ptprz1, Srsf10, Cibar1, Zcchc18, Dync1i1, Tmem181b-ps, Eif2s3y, Fam171b,
Npm1, Xpot, Eif4g3, Zwint, Tcerg1, Rps6ka3, Sparcl1, Rsl1d1, Lysmd4, Top2b, Pafah1b1, Parp6, Cacybp, Dock7, Glra2, Hs3st4, Rtraf, Xpo1, Ssb, Cttnbp2, Nckap1, Srrm2, Mef2c, Hjurp, Tdg,
Rpl35a, Ptbp2, Fabp7, Cbx3, Tbc1d24, Camk4, Mff, Oxct1, Serinc1, Ap3s1, Srsf3, Stum, Skp1, Ppp2r2c, Ldha, Leng8, Hnrnpdl, Pkia, Wdfy1, Psd, mt-Cytb, Luc7l, Gria3, Ptp4a2, Srrm4,
Gpi1, Kctd12, Tubb4b, Gpm6a, Phc1, Fabp5, Tmem44, Arl4a, Casp3, Arf2, Fnbp1l, Gabrb1, Cdc42bpa, Eif4e, Gabbr1, Zranb2, Rbfox1, Cacna1g, Luc7l2, Rab10, Rimklb, Ube2v2, Tmem181a, Rpl15, Psip1,
Eif1, Thoc1, Csnk1a1, Neto2, Rsrp1, Srsf1, Ptprd, Fxyd6, Negr1, Srsf5, Slf2, Phf24, Hexd, B3gat1, Snhg11, Calm2, Acvr2a, Abce1, Pgm2l1, Ncapd2, Rbm39, Cyp51, Srsf2, Atp6-ps, Dynlt1b,
Cd200, Macrod2, Nktr, Cyria, Stmn2, Insig1, Kpna3, Dlg2, Dnajc6, Erdr1x, Morf4l1, Actr2, Eif4g2, Hmgcr, Stmn3, Rasgef1a, Ppp3ca, Mvd, Uqcrc2, Prpf4b, Vdac3, Arl8a, Anapc5, Slc35f1, Snca,
Cab39, Igfbp5, Gda, Rac3, Eeig2, Rtn4, Agtpbp1, Rab11a, Gdap1, Camkv, Tubb3, Adamts18, Fgf13, Serf1, Gm10359, Reep5, Chl1, Fyttd1, Napb, Gm6483, Kif5b, Ndn, Gprasp1, Myo7a, Gabra2,
Adgrb3, Morf4l2, Tspoap1, Jph4, Pak6, Lss, Idi1, Cd24a, Bdh1, Mat2a, Prdx1, Mfap1b, AC149090, Atrx, Hnrnpk, Trappc8, Btf3, Atxn7l3b, Cfl1, Sema3c, Adcy1, Hnrnpa2b1, Doc2b, Gls, Mdh1,
Gapdh, Itfg1, Dock9, Map2, Srsf7, Ccnl2, Klhl23, Calm1, mt-Nd1, Celf4, Syncrip, Ywhag, Lmo3, Atad1, Idh1, Dmxl2, Gm28661, BC005537, Nop58, Mapt, Syn2, C77370, Basp1, Rbm6, Lsamp,
Gng2, Gm3488, Rpl3, Gnl3l, Tle4, Dmtn, Nucks1, Snap25, Nek1, Trank1, Gm15387, Pds5a, Spast, Ly6h, Scd2, Rpl39, Mapre1, Ykt6, Grin2b, Wsb1, Mtpn, Srp54b, 4833439L19Rik, Marcks, Ndfip1,
Eif1ax, Ptp4a1, Mllt11, Wdr47, Lats1, Uty, Tra2b, Sacs, Slc38a2, Ywhaq, Map2k4, Klhdc2, Ywhaz, Ice1, Cxadr, Snrpn, Sv2b, Tia1, Nptxr, Set, Mapk8, Hdgfl3, Rgs5, Rab1a, Atp11b,
Kdm5d, Ttc14, Ntrk3, Golm2, Akap7, Tecr, Haus2, Acat2, Inpp5f, Kif5a, Tmem127, Tmx4, Zbtb18, Colgalt1, Tubb5, Zfp638, Vps35, Psma4, Ncald, Kifap3, Bclaf1, Tnc, mt-Nd4, Lpcat1, Cadm3,
Fasn, Bzw1, Tfrc, Ccar1, Son, Gnas, Gpcpd1, Sub1, Gm21092, Sumo2, H3f3a, Slc30a4, Usp48, Rala, Tfg, Rbm25, Atp1b1, Cmpk1, Ywhae, Stx7, Wdr1, Bend6, Aqr, Kpna1, Tuba1a,
Ddx3y, Nrgn, Map1b, Serbp1, Fam177a2, Scai, Azin1, Dnaja1, Tmem267, Ppp1cb, Amd1, Nav1, Fbxl5, Cstf2, Grm5, Rad23b, Sqle, Rims3, Rpl14, Arpc2
